A-Vietnam-1203-2004(H5N1)_3Hour_21865398_GSE28166
Homo sapiens, Harmonizome dataset GEO Signatures of Differentially Expressed Genes for Viral Infections

Study: GSE28166
Link: http://www.ncbi.nlm.nih.gov/geo/query/acc.cgi?acc=GSE28166
Set type: virus perturbation
Association: gene-virus associations by differential expression of gene following viral infection
Measurement: gene expression by microarray

Increased expression (300):
UFL1, HCN2, CWC27, WDHD1, ZNF92, CNOT10, DPY19L4, TMEM65, DCLRE1A, ARL4A, MNAT1, TTN, DCK, VPS26A, RRP15, KCMF1, RPLP0P2, GABPB1-AS1, ZNF681, BTN2A1, SNRPG, HES1, NXT1, FASTKD4, NOPCHAP1,
LRRC27, GNPNAT1, SNHG10, PFDN4, SATB1, LRP12, ENTPD8, B3GNT2, ITGA6, NUDT7, PCGF6, WDR7, ENAH, GTF3C3, HECTD1, ARHGAP42, DPY19L1, RPL36A, CLIP4, PDCL, SERTAD4, POLR2H, RPS21, ARRDC4, TDP2,
NDUFB4, ZNF670, CDKN3, CFL2, EID2, DSTN, VAPA, CUL5, TWSG1, TRA2B, H2AC6, PRPS1L1, TMA7, FBXO34, AKT3, FASTKD5, CLDN8, SYAP1, NACA2, NUP54, TRIP4, WDR41, PEPD, CETN3, CFAP263,
BNIP2, TMEM64, PCGF5, GEMIN8P4, IFT74, BORA, THAP10, CASP7, KIF18B, IDNK, NAA20, WDR3, FBXL16, CDC123, ID2, TXNDC17, GNRH1, SLC22A5, GCSH, SLC19A2, NEUROD6, NUDCD1, DDI2, B3GLCT, CYSLTR2,
FDX1, RXRA, RDH14, RAB4A, IRS1, IER3IP1, MAP3K20, CYRIB, DMAC2, LRRC40, C15orf61, LOC100129572, MTRNR2L6, SNRPB2, RTCA, SLC25A38, CUL4A, NUFIP2, M6PR, RCL1, IL20RB, WWP1, FLVCR1, QDPR, TCFL5,
LINC01548, NAA50, RBM12B, SYTL2, CDC42, ZNF789, RASSF10, LOC100131053, TOM1L1, GDA, PRORP, RWDD3, RPP40, TUSC1, SVIP, MYSM1, NMI, GPBP1, CCNYL1, LOC338620, UQCRC2, ARLN, DNAJC19, AGER, TSPAN2,
MRPL33, NSDHL, MAP2K4, TANC1, PROSER1, RASGRP3, GOLM2, UFSP2, DCUN1D3, SLIRP, HPSE, PPP6C, KCTD3, CCDC74B, RELCH, MBD2, PLEKHA8, TMX3, CDH19, LINC00623, MZT1, CIAO2A, PPIP5K2, SMARCA1, DEPDC1B,
LAT, FBP1, MIX23, TSPAN3, GLB1, TMSB15B, OVOL1, DDX19A, ANAPC4, CHRNA7, PSMG1, BANK1, OBI1, ENTREP3, COX11, NFIL3, EYA4, HIGD1A, LOC728739, ARL2BP, LINC01588, TMEM128, TSPYL4, CGGBP1, TSSK6,
EAPP, TACO1, ZNF93, GAD1, GPX8, NUP62CL, RPS26, LY6G5B, UBE2L3, OXCT1, COPG2, PRKRA, ATP5F1E, TIMM8B, NAE1, GAL3ST1, TRUB1, CNTLN, DERA, COMMD9, SACK1D, BEX5, USP16, LPAR6, OIP5,
HEXIM1, DNAJC18, TBC1D19, AP4E1, KDSR, ARL6IP6, CEBPZ, GTF2A2, CANX, RNF4, B3GNT5, PPP2R3A, FRG1, RPL36AP40, ATG4C, ZNF184, COX7A2, HLA-F-AS1, RPL23AP82, H3-5, RAB3GAP2, RPS15A, TCEAL9, PLEKHF2, RPL9,
CDKL5, C2orf42, DNAJC16, MPC2, DENND6A, PCTP, RNF130, VIPR1, DNAJC9, ADO, NDUFA7, NDFIP2, INTS2, NDUFAF4, MTMR2, TBCE, RNMT, STK38L, SNX6, MED30, LSM3, IRAK1BP1, VNN2, PRDM13, SELENOH,
SAP30, RABGGTB, TFCP2L1, TGDS, UNK, FUT5, FGF18, PDSS2, PIGK, DYNLT3, SLC16A9, DYNLT2B, NAA38, RAP1GDS1, OGFRL1, EXOC3, MRPL43, DSC3, CCKBR, PPM1H, GALNT7, YME1L1, ZNF273, NUBPL, LOC100129476

Decreased expression (300):
TOP2B, CLCN2, XKR8, LSM2, CRIPAK, SLC1A4, SH3RF2, LOC100130331, SLC4A3, CASC3, METTL17, DPF2, CDK5, PYGO2, SLC7A6OS, KRABD3, CROCCP2, GTPBP2, SMYD5, WDR73, CBL, SPIN2B, TIMM29, PDGFB, ZNF142,
ILK, EIF3C, AP1G2, FTSJ3, PLEKHG2, RPL19, PTBP3, SHPK, PLOD3, SLC3A2, RGS2, TMEM214, AKR1B1, SAMD8, AGPAT4-IT1, PRR12, ZMPSTE24, LOC440434, ITFG2, AHSA2P, ADAM8, RPLP2, KRTAP1-1, POLR1G, CFAP184,
TRIM27, SLC25A44, LOC100129138, HCP5, MRPS34, ZNF561, CEP72, DENND5A, HDAC1, RERE, ZNF276, RNF24, CERS2, CDS2, BAZ1B, LEMD3, MST1R, RANBP10, MICAL3, NPRL2, MYO5B, RUNX1-IT1, SUSD6, SFN, ANKRD20A2P,
GSDMB, DIAPH1, DGCR8, AP2M1, BRD1, TRIM45, GSK3B, PLXNA1, PDXK, UIMC1, MPV17, WDR4, SDE2, TJAP1, DNAJB12, RGL3, CENPO, PILRB, PRRT3, NKX3-1, GEMIN4, ATP6V0A1, LYSMD2, PHLDB3, FAM215B,
MTOR, RTL8A, CHKB, NSUN5, ACTB, AKR7L, GLP1R, SPICE1, ARFGEF2, SLC39A13, CDK20, FANCL, NOP2, PTPRA, MGST1, TMEM234, MELTF, ZNF589, PPRC1, C11orf24, TMEM138, LAIR1, TMEM43, ANKRD23, APLP2,
RBM24, POP1, SETD4, PRPF8, ARL2, POLA1, MCAM, NDUFS8, SCO2, SACK1H, LAMB2, GUSBP1, ITSN2, SH3RF1, CXCR4, ERGIC3, CXXC1, DNMT1, LARS2, DDX39A, DDHD2, TBC1D14, ZNF10, CYC1, POTEF,
ABCC5, TIMM22, ST3GAL6, SLC60A2, UCKL1, FUT1, ACLY, PLEKHM1, TRAPPC1, PPP1R14B, ZNF691, ZC3H3, CELSR3, PHLPP2, TMEM54, USP43, CHMP1A, ENO3, MYH9, LRRC37A11P, SRC, OPTN, INTS4, PPP2R5D, AURKA,
CDH3, PDLIM4, CTAGE4, SOX13, MPV17L2, MKNK1, FUT4, SNAPC4, AP2A2, CCDC51, GNA12, EMB, TPGS2, POM121, FTL, FTSJ1, ATP6V0E2-AS1, NUP210, ZNHIT1, TSPAN5, NOC4L, SPSB1, SLC10A3, LOC100190986, CLCN4,
CCNY, KDM6A, DRG2, TIGD5, C6orf136, PRR14, CABIN1, LINC00472, TUBG2, MAML1, RNPEP, CDK5RAP1, ZNF280B, TANC2, MSRB1, ANKRD18B, LRSAM1, SPECC1L, GGA3, LEMD2, BANP, GOLGB1, ADGRG1, IMPDH2, CIAPIN1,
APBB3, CDC42EP3, ZFTA, PABPC1L, VPS52, FRAT2, GALNT10, LOC220729, BAG6, FOXO3, SLX4, PSME4, CORO7, AGPAT3, DAXX, SYVN1, CDC37L1, ATP1A1, ACTN1, VAMP8, OPALIN, IGLL1, RNPS1, ZC3H14, CABLES2,
SLC35A4, EPPK1, HMOX2, JARID2, NBPF3, SS18L1, EXOSC1, CCDC127, FAM110A, TUBG1, GRN, LAMA3, KLF13, TMEM41B, EFTUD2, TMCO6, NAXE, FOSL1, COL22A1, CDK2AP2, MCM3AP, GAN, CLDND1, KAT7, SIX1,
TMEM223, F8A1, CMTM3, SNORD22, SETD2, XPO5, PMPCA, SLC35G2, ZDHHC9, SMTN, USP53, SWSAP1, CACNB1, C19orf73, NDUFV3, HLA-J, TRIM25, WDR91, CSNK2B, FOXK2, MRPS26, JUP, CRELD2, CERK, C12orf56
